Organism: Homo sapiens
Source: Harmonizome dataset CMAP Signatures of Differentially Expressed Genes for Small Molecules
Set type: small molecule perturbation
Association: gene-small molecule associations by differential expression of gene following small molecule perturbation
Measurement: gene expression by microarray

Increased expression (99):
DUS2 TEFM CFAP410 EVPL GPSM3 LRP5 MYO9B H2AC25 GPX2 CEACAM5 TBX21 E2F3 BRF1 GANAB TINAGL1 XPNPEP3 ZBTB22 PDPR WHR1 EGR3 SIGLEC7 CLTA ACTC1 PVT1 VPS39
ZNF136 CD44 DTNA RBKS EFNB3 RASA1 TMEM74B JOSD1 DECR2 CCNL2 STN1 DGCR2 CLCN7 SMO MAN2B2 DMTN MED9 SKIC8 SRC TREX1 PRRC2A RALGDS MOB3B MAP4 MYOF
AFF2 PKD1 PLSCR3 LDLR ARNT SPSB3 ACVR1B NIPAL2 DND1 TMEM80 KAZN EXOC3 SEZ6L SYF2 EHBP1 KCTD2 EPS8L1 BAIAP3 INPP5D INPP4A HOXC11 PRB4 FAM86C1P B3GAT3 AVL9
ARVCF ARAP1 METTL25B FCN2 SPTBN5 SLC41A3 RTL10 FAM153A PIP4K2B HAMP MYL10 BCL6 MRM1 HPS1 MAP7D3 L1CAM GREB1L PDXK INPP5K ACO2 DXO OR10J1 MT1HL1 ZMIZ2

Decreased expression (100):
- AGO1 (argonaute RISC component 1)
- ALKBH4 (alkB homolog 4, lysine demethylase)
- ARHGAP10 (Rho GTPase activating protein 10)
- ATP8B1 (ATPase phospholipid transporting 8B1)
- AXIN1 (axin 1)
- CCNP (cyclin P)
- CD248 (CD248 molecule)
- CD48 (CD48 molecule)
- CDR2 (cerebellar degeneration related protein 2)
- CEP192 (centrosomal protein 192)
- CHAF1B (chromatin assembly factor 1 subunit B)
- CLPB (ClpB family mitochondrial disaggregase)
- CTDP1 (CTD phosphatase 1)
- CUZD1 (CUB and zona pellucida like domains 1)
- DAGLA (diacylglycerol lipase alpha)
- DHDDS (dehydrodolichyl diphosphate synthase subunit)
- DMBT1 (deleted in malignant brain tumors 1)
- DPH2 (diphthamide biosynthesis 2)
- EGLN1 (egl-9 family hypoxia inducible factor 1)
- EHD4 (EH domain containing 4)
- ENTPD7 (ectonucleoside triphosphate diphosphohydrolase 7)
- FBXO31 (F-box protein 31)
- FGF6 (fibroblast growth factor 6)
- FKBP6 (FKBP prolyl isomerase family member 6 (inactive))
- FOXI1 (forkhead box I1)
- FUZ (fuzzy planar cell polarity protein)
- GABBR1 (gamma-aminobutyric acid type B receptor subunit 1)
- GDF3 (growth differentiation factor 3)
- GPRIN2 (G protein regulated inducer of neurite outgrowth 2)
- GRB7 (growth factor receptor bound protein 7)
- HDAC7 (histone deacetylase 7)
- HOXB2 (homeobox B2)
- HPS5 (HPS5 biogenesis of lysosomal organelles complex 2 subunit 2)
- IL15RA (interleukin 15 receptor subunit alpha)
- IL2RB (interleukin 2 receptor subunit beta)
- IL4R (interleukin 4 receptor)
- INTS8 (integrator complex subunit 8)
- KDM7A (lysine demethylase 7A)
- LCP1 (lymphocyte cytosolic protein 1)
- LEFTY1 (left-right determination factor 1)
- LMTK1 (lemur tail kinase 1)
- MACROD1 (mono-ADP ribosylhydrolase 1)
- MAP3K2 (mitogen-activated protein kinase kinase kinase 2)
- MAPK3 (mitogen-activated protein kinase 3)
- MATK (megakaryocyte-associated tyrosine kinase)
- MFSD12 (major facilitator superfamily domain containing 12)
- MIR22HG (MIR22 host gene)
- MYO1A (myosin IA)
- NARF (nuclear prelamin A recognition factor)
- NCBP3 (nuclear cap binding subunit 3)
- NEMF (nuclear export mediator factor)
- NUP153 (nucleoporin 153)
- OR1F1 (olfactory receptor family 1 subfamily F member 1)
- OVOL1 (ovo like transcriptional repressor 1)
- OXR1 (oxidation resistance 1)
- PAQR4 (progestin and adipoQ receptor family member 4)
- PEMT (phosphatidylethanolamine N-methyltransferase)
- PGP (phosphoglycolate phosphatase)
- PLCD1 (phospholipase C delta 1)
- PLXNB3 (plexin B3)
- POLR2F (RNA polymerase II, I and III subunit F)
- PPOX (protoporphyrinogen oxidase)
- PPP1R14D (protein phosphatase 1 regulatory inhibitor subunit 14D)
- PRODH2 (proline dehydrogenase 2)
- RAD54L (RAD54 like)
- REEP4 (receptor accessory protein 4)
- RPL39L (ribosomal protein L39 like)
- RPS17P5 (ribosomal protein S17 pseudogene 5)
- SCD5 (stearoyl-CoA desaturase 5)
- SERINC5 (serine incorporator 5)
- SH2D4A (SH2 domain containing 4A)
- SIL1 (SIL1 nucleotide exchange factor)
- SLC10A1 (solute carrier family 10 member 1)
- SLC27A5 (solute carrier family 27 member 5)
- SLC4A5 (solute carrier family 4 member 5)
- SOBP (sine oculis binding protein homolog)
- SPDL1 (spindle apparatus coiled-coil protein 1)
- SPIDR (scaffold protein involved in DNA repair)
- SQOR (sulfide quinone oxidoreductase)
- SRBD1 (S1 RNA binding domain 1)
- STAT4 (signal transducer and activator of transcription 4)
- SUSD4 (sushi domain containing 4)
- TBPL1 (TATA-box binding protein like 1)
- TFAP4 (transcription factor AP-4)
- TGFB3 (transforming growth factor beta 3)
- TGFBR1 (transforming growth factor beta receptor 1)
- TIPRL (TOR signaling pathway regulator)
- TMEM40 (transmembrane protein 40)
- TMOD3 (tropomodulin 3)
- TTF2 (transcription termination factor 2)
- TUBA3D (tubulin alpha 3d)
- TVP23B (trans-golgi network vesicle protein 23 homolog B)
- UBQLN4 (ubiquilin 4)
- UNC93B1 (unc-93B1 regulator of TLR signaling)
- VRK2 (VRK serine/threonine kinase 2)
- WDR18 (WD repeat domain 18)
- WDR46 (WD repeat domain 46)
- ZBTB24 (zinc finger and BTB domain containing 24)
- ZHX2 (zinc fingers and homeoboxes 2)
- ZNF552 (zinc finger protein 552)

Gene list: dexamethasone-123
